ELTD1 knockdown 96h PC3
Homo sapiens, Enrichr library L1000 Kinase and GPCR Perturbations

Set type: genes differentially expressed after knockdown, knockout, mutation or overexpression of the named gene
Resource: https://clue.io/

Up-regulated or higher (300):
GPR143, RALA, SCAND2P, CDK5R1, KNL1, TESK1, OPRK1, ATP5ME, DPYS, MYO7B, IL18RAP, UBXN7, RPL7A, SSTR3, MBTD1, ZNF80, GPR21, AP2S1, DUSP7, EPB42, ZFP37, E2F2, KHDC1L, DHX16, RAPGEF2,
LOC100287483, ABCC5, AVPR1A, HES2, CLTB, GPLD1, RPL9, TCEAL2, SH3GL3, TULP3, HLA-DOA, TRIM2, H4C8, RPS3, H1-5, DDX49, GARRE1, MARK1, TOR3A, GGA2, RAD52, CEP250, PPIEL, PCDHGA10, GBX2,
ADAMTS13, H4C7, SOX4, ETV2, POLL, SLC5A2, SBNO1, OXLD1, MAL, SMAD6, MRPL2, RAI14, CFAP45, PGCKA1, BDKRB2, GRIN1, RAPGEF3, RAP1GAP, SEC22A, RPLP2, ZNF532, POLG2, HDAC11, VSTM4, GID4,
HLA-F-AS1, BTRC, IL3RA, LOC389906, RPS2P45, MTMR10, VAC14, BRSK2, ILKAP, IL5RA, ZNF16, MYT1, MRPS11, HOXD12, ALOXE3, MRM2, MMP15, SLC52A1, RPL3, ZNF277, FSD1, HOXD9, NOL3, EPB41L1, UBE2D3,
ZNF549, PCDHB8, SCAPER, YJU2B, LAMB4, KLHDC2, PQBP1, MAD2L1BP, LGALS9, EGLN2, SLC12A4, ISOC1, LAMA4, PRO2964, ZFP2, KCNH1, AVEN, XRCC4, MMS19, SCYL3, SMARCA2, LRRC36, TAF4, PCDHGA3, CASZ1,
DRD2, FERMT2, B3GALT1, TNIP2, OR7C1, WSCD2, OR1F2P, ATN1, RABGAP1, ABCF2, SEC14L1, PPIE, H2AX, HSD17B1, NOLC1, LOC220077, PRKD1, XRCC6, ZNF212, FASTKD4, WDR5B, RERGL, GADD45GIP1, CBLB, MEAK7,
DLK2, ERLIN2, ZNF7, NFIB, PLEKHF1, CRYBB2, PKD1L1-AS1, CCL25, MAPK11, TMEM59, IL15, COL16A1, UMOD, ZNF276, EFR3B, GCM2, BLCAP, SNAP91, GPR4, MUC5AC, EXOC7, H6PD, BICRA, NOSIP, SOSTDC1,
WBP2, TUBB4A, FBXW4P1, RBM22, GPR85, STYK1, PDE4C, STK38, ESR1, CCDC82, CDV3, PRPH2, MVK, RPS17, RPL35A, SSH3, YWHAQ, ZNF221, PLLP, WIZ, SEC14L5, NAG18, NUP43, IL9, S100A4,
APOF, LMTK2, ETV6, UBE3B, XCR1, ZBTB24, KLK12, ACTL6B, GATB, AKAP17A, CNPPD1, KCNJ9, RANGAP1, NELFA, RUNX1T1, ELP6, PBOV1, PRDM4, RREB1, DCAF4, PSG6, SPACA1, KLHL12, YOD1, TRAK1,
SNAP25, RAP2A, WDTC1, H2BC11, FSCN2, PHF20L1, BTNL3, FOXC2, NTRK3, ACHE, PMCHL1, NOL7, ANGPTL2, FIS1, ZNF518A, SYT12, FKBP1B, GAPDH, NOS3, IL12RB1, SPIN2A, TRAPPC6A, GRTP1, PEX13, PRKAG2,
TAF1, FDFT1, ADH1A, SRI, LOC647070, KIF26B, FLCN, PDCD11, YTHDF1, FETUB, LARP7, DGCR6L, NECTIN3, GRK5, EEF1D, RNF8, MAT2A, RPS25, SEMA7A, TAB1, ZC3H7B, LPAR2, IFT27, KIR2DL4, CDIP1,
CDYL, TXLNG, GEMIN7, PHF24, HEBP1, SLC6A15, WDR25, FAM204A, ETF1, TTLL7, B3GNT4, TIMP2, ADAP1, MC3R, FAM120C, STX6, HES1, ZSWIM1, OPHN1, ATP5MC2, ARHGDIG, PCDH12, ATG101, RPS10, GPER1

Down-regulated or lower (300):
PPM1A, DDX1, ICMT, CYC1, NFYA, TPM1, CREG1, AAK1, DNM1, FANCI, STIM1, SCARB2, BUB1, PDLIM3, INPP4A, DUSP13B, GDF2, KIF15, AOC3, UBE3C, CCDC28B, TMUB2, HMGN5, EIF4G2, NUP88,
CHAC1, FGF6, KYNU, TTC21B, PTPA, WASL, OCRL, ENOPH1, SH3BP1, DEGS1, UBA3, XBP1, PSMD12, MLEC, PIK3R5, SPINK2, OCLM, METAP2, CCHCR1, SAMD4B, CTAGE9, LINC00260, ENOSF1, TCF3, RAB40C,
WNT10B, CEMIP2, MIA3, NDUFA5, NRF1, NISCH, PROC, LRRC75B, GRIK1, INTS14, SRSF11, PIGB, E2F1, NUP85, CTDP1, MDFI, EIF2AK2, ERCC2, MAN1B1, TGOLN2, NUP188, HRH1, IFT122, CCT2, LMTK1,
FOXN1, RAP2C, ARSJ, TEX11, TRAPPC14, RACK1, MAK, IARS1, DSG2, MPIG6B, GLRB, TNP1, SFI1, USP39, ERC1, DNMT1, TMED10, ZNF507, ABCC3, LAMC2, FCN2, CHEK1, MCM6, LIPC, HMMR,
PCSK7, CD40LG, PGRMC1, RNF38, ERP44, ZBTB39, MYOG, CHRD, PSMD6, TSSK1B, BLZF1, THOC7, INSL4, PPIL2, SLC8B1, TOR4A, TOR1AIP1, ATF7IP2, H3C3, FFAR2, SMARCD2, DONSON, ACADS, SLC67A2, CNTNAP2,
SNX10, SLAMF7, CYP2C19, KCNK7, FKTN, CHD1L, EXOSC9, EIF4E, ARMC7, SLC2A8, MYO1E, BRCA1, TPRA1, SHLD2, PPP2R5A, ATP7B, IQCC, GSTT4, LOC400084, RUNX2, TRAV8-3, TNFRSF10D, TRIM14, SIRT6, REST,
TNFAIP2, ERMP1, SCG2, TRAPPC9, BAHD1, NECTIN1, APBA1, NUDT7, ARMCX4, AAGAB, COPB2, NUCB2, YME1L1, TMEM50A, ARL6IP1, SPTAN1, RIN3, PNP, COX16, GPR15, HAB1, CYP2A13, TLR4, KRT37, UBE3A,
KATNB1, NUBP2, PLA2G5, BLMH, ZNF516, TPSG1, DVL1, TRAF2, SYT2, FAM110D, SZRD1, NLRP3, CARD9, GSTM1, KREMEN2, KCNG2, JPT2, NCLN, CPN2, GET1, RAP1A, THAP12, SCCPDH, SLC35A3, SUV39H1,
CLDN9, PLOD3, ELAC2, COLEC10, USP19, SLC16A10, MST1L, FCAR, SACM1L, TMEM242, ZNF335, WNT8B, PCNX4, CHKA, SLC67A1, KIFC1, CADPS, TMEM267, SPRED2, YTHDC2, CRADD, HSPA6, HSF2BP, CHRNA6, ADGRF1,
PEX12, RHO, SOCS7, INTS11, FLT4, LTB4R, PRM1, LBR, MED15, SPTLC1, PRSS23, LOC282997, SIGMAR1, RRP1B, MUC8, IGFBP7, NUCB1, PHTF1, SMG1, ELK1, DECR1, CDCA8, CYP2W1, PML, VIM,
LINC01711, SLC29A2, AGMAT, NUP58, ZZZ3, CBR3, COQ10B, TSC22D2, UCP1, SNAP23, LGALS13, CENPN, LYPLA2P1, GABBR2, STAP1, CLASP2, MPZL1, ACVR2B, ATAD3A, CHST11, ADAM20, SDHB, SCAI, CNTRL, ING2,
CCL7, DTL, CLCN5, PREX2, RBM34, SLC7A1, TRPM4, FPR1, TAF5, PPP2CB, BTBD8, MTPAP, PTBP3, CDH3, OTUD3, CNOT1, PDE3B, TAS2R16, EID1, RRP8, DHX8, PSEN2, PCDHB1, NPAS3, SIGIRR
